# Perturb_17634_Mut_FMR1_SRP136017

Organism: Homo sapiens
Source: Harmonizome dataset PerturbAtlas Signatures of Differentially Expressed Genes for Gene Perturbations
Set type: gene perturbation
Association: gene-gene perturbation associations by differential expression of gene A following perturbation of gene B
Measurement: gene expression by RNA-seq

Mut perturbation targeting FMR1 in UM 139-2(FXS embryonic stem cells) cell line (Study accession: SRP136017) (PerturbAtlas)

Increased expression (9):
DACH1, KCNK3, NOG, RXRG, CAMK2N2, RAB26, FMR1, PDE3A, REPS2
